# metixene-2451

Organism: Homo sapiens
Source: Harmonizome dataset CMAP Signatures of Differentially Expressed Genes for Small Molecules
Set type: small molecule perturbation
Association: gene-small molecule associations by differential expression of gene following small molecule perturbation
Measurement: gene expression by microarray

Increased expression (100):
- ADCY9 (adenylate cyclase 9)
- ALG12 (ALG12 alpha-1,6-mannosyltransferase)
- APLP2 (amyloid beta precursor like protein 2)
- ARFGEF2 (ARF guanine nucleotide exchange factor 2)
- ARHGEF7 (Rho guanine nucleotide exchange factor 7)
- AURKA (aurora kinase A)
- BLTP1 (bridge-like lipid transfer protein family member 1)
- CACNA2D1 (calcium voltage-gated channel auxiliary subunit alpha2delta 1)
- CASP2 (caspase 2)
- CATSPERZ (catsper channel auxiliary subunit zeta)
- CD22 (CD22 molecule)
- CDH8 (cadherin 8)
- CEND1 (cell cycle exit and neuronal differentiation 1)
- COL1A1 (collagen type I alpha 1 chain)
- COQ8B (coenzyme Q8B)
- CREBZF (CREB/ATF bZIP transcription factor)
- CSNK1G1 (casein kinase 1 gamma 1)
- CTDSPL (CTD small phosphatase like)
- CYB5A (cytochrome b5 type A)
- CYP7B1 (cytochrome P450 family 7 subfamily B member 1)
- DDAH2 (DDAH family member 2, ADMA-independent)
- DIAPH2 (diaphanous related formin 2)
- DNAJB12 (DnaJ heat shock protein family (Hsp40) member B12)
- EED (embryonic ectoderm development)
- EPS15L1 (epidermal growth factor receptor pathway substrate 15 like 1)
- EPS8L1 (EPS8 signaling adaptor L1)
- EWSR1 (EWS RNA binding protein 1)
- FADS3 (fatty acid desaturase 3)
- FCAR (Fc alpha receptor)
- FER (FER tyrosine kinase)
- FGFR2 (fibroblast growth factor receptor 2)
- FLOT1 (flotillin 1)
- FUT6 (fucosyltransferase 6)
- FZR1 (fizzy and cell division cycle 20 related 1)
- GABARAPL1 (GABA type A receptor associated protein like 1)
- GAL3ST4 (galactose-3-O-sulfotransferase 4)
- GEMIN7 (gem nuclear organelle associated protein 7)
- GNAQ (G protein subunit alpha q)
- GP1BA (glycoprotein Ib platelet subunit alpha)
- H2BC4 (H2B clustered histone 4)
- HSF2 (heat shock transcription factor 2)
- HYAL1 (hyaluronidase 1)
- IFT27 (intraflagellar transport 27)
- KCNG1 (potassium voltage-gated channel modifier subfamily G member 1)
- KCTD20 (potassium channel tetramerization domain containing 20)
- KLF6 (KLF transcription factor 6)
- LILRB3 (leukocyte immunoglobulin like receptor B3)
- LMAN1 (lectin, mannose binding 1)
- LSM14B (LSM family member 14B)
- LSS (lanosterol synthase)
- MAOA (monoamine oxidase A)
- MAU2 (MAU2 sister chromatid cohesion factor)
- MED16 (mediator complex subunit 16)
- MFAP3 (microfibril associated protein 3)
- MPDZ (multiple PDZ domain crumbs cell polarity complex component)
- MTCP1 (mature T cell proliferation 1)
- N4BP2L2-IT2 (N4BPL2 intronic transcript 2)
- NEBL (nebulette)
- NEK9 (NIMA related kinase 9)
- NLRP1 (NLR family pyrin domain containing 1)
- NOTCH2 (notch receptor 2)
- NOX1 (NADPH oxidase 1)
- NPC1 (NPC intracellular cholesterol transporter 1)
- NRDE2 (NRDE-2, necessary for RNA interference, domain containing)
- NUP214 (nucleoporin 214)
- OTUB1 (OTU deubiquitinase, ubiquitin aldehyde binding 1)
- PDGFRA (platelet derived growth factor receptor alpha)
- PHLDA1 (pleckstrin homology like domain family A member 1)
- POU2F2 (POU class 2 homeobox 2)
- PTBP3 (polypyrimidine tract binding protein 3)
- PTGS1 (prostaglandin-endoperoxide synthase 1)
- PTPN2 (protein tyrosine phosphatase non-receptor type 2)
- PTPRN2 (protein tyrosine phosphatase receptor type N2)
- RAB3GAP2 (RAB3 GTPase activating non-catalytic protein subunit 2)
- RBPMS (RNA binding protein, mRNA processing factor)
- RNF122 (ring finger protein 122)
- RNF126P1 (ring finger protein 126 pseudogene 1)
- RNF6 (ring finger protein 6)
- RPGRIP1L (RPGRIP1 like)
- S100A13 (S100 calcium binding protein A13)
- SCAMP1 (secretory carrier membrane protein 1)
- SGCD (sarcoglycan delta)
- SMURF1 (SMAD specific E3 ubiquitin protein ligase 1)
- SNAP23 (synaptosome associated protein 23)
- SOS2 (SOS Ras/Rho guanine nucleotide exchange factor 2)
- SPTLC2 (serine palmitoyltransferase long chain base subunit 2)
- SULT4A1 (sulfotransferase family 4A member 1)
- SZT2 (SZT2 subunit of KICSTOR complex)
- TAT (tyrosine aminotransferase)
- TBCD (tubulin folding cofactor D)
- TEX15 (testis expressed 15, meiosis and synapsis associated)
- TFCP2L1 (transcription factor CP2 like 1)
- TRIM23 (tripartite motif containing 23)
- TRIM25 (tripartite motif containing 25)
- TSKU (tsukushi, small leucine rich proteoglycan)
- TWF1 (twinfilin actin binding protein 1)
- ULBP2 (UL16 binding protein 2)
- ZNF24 (zinc finger protein 24)
- ZNF280A (zinc finger protein 280A)
- ZNF675 (zinc finger protein 675)

Decreased expression (100):
- GAMT (guanidinoacetate N-methyltransferase)
- MACF1 (microtubule actin crosslinking factor 1)
- CHST8 (carbohydrate sulfotransferase 8)
- ZNF493 (zinc finger protein 493)
- HOXA5 (homeobox A5)
- RPP25 (ribonuclease P/MRP subunit p25)
- RIN1 (Ras and Rab interactor 1)
- ADGRA3 (adhesion G protein-coupled receptor A3)
- EEIG1 (estrogen-induced osteoclastogenesis regulator 1)
- BANK1 (B cell scaffold protein with ankyrin repeats 1)
- ADTRP (androgen dependent TFPI regulating protein)
- GNB1L (G protein subunit beta 1 like)
- CHRNA5 (cholinergic receptor nicotinic alpha 5 subunit)
- SMPD2 (sphingomyelin phosphodiesterase 2)
- HYMAI (hydatidiform mole associated and imprinted)
- GNRH1 (gonadotropin releasing hormone 1)
- TRAIP (TRAF interacting protein)
- NIPAL2 (NIPA like domain containing 2)
- ENO3 (enolase 3)
- DEPTOR (DEP domain containing MTOR interacting protein)
- PWAR5 (Prader Willi/Angelman region RNA 5)
- LOC100287590
- TTLL1 (TTL family tubulin polyglutamylase complex subunit L1)
- CRELD1 (CRELD disulfide isomerase 1)
- DNAJC1 (DnaJ heat shock protein family (Hsp40) member C1)
- ASB7 (ankyrin repeat and SOCS box containing 7)
- AP1G2 (adaptor related protein complex 1 subunit gamma 2)
- DPEP2 (dipeptidase 2)
- ANKRD55 (ankyrin repeat domain 55)
- MKS1 (MKS transition zone complex subunit 1)
- SH2D4A (SH2 domain containing 4A)
- TEDC2 (tubulin epsilon and delta complex 2)
- NOL6 (nucleolar protein 6)
- CDCP1 (CUB domain containing protein 1)
- LRRC20 (leucine rich repeat containing 20)
- RFNG (RFNG O-fucosylpeptide 3-beta-N-acetylglucosaminyltransferase)
- EGR2 (early growth response 2)
- AEN (apoptosis enhancing nuclease)
- MINDY1 (MINDY lysine 48 deubiquitinase 1)
- SMARCD3 (SWI/SNF related BAF chromatin remodeling complex subunit D3)
- PPFIA4 (PPFI scaffold protein A4)
- SV2A (synaptic vesicle glycoprotein 2A)
- GRIP2 (glutamate receptor interacting protein 2)
- MRAS (muscle RAS oncogene homolog)
- ZBED1 (zinc finger BED-type containing 1)
- RAB11FIP5 (RAB11 family interacting protein 5)
- QTRT1 (queuine tRNA-ribosyltransferase catalytic subunit 1)
- C1orf159 (chromosome 1 open reading frame 159)
- MREG (melanoregulin)
- LOC257152
- CA5BP1 (carbonic anhydrase 5B pseudogene 1)
- TERT (telomerase reverse transcriptase)
- IMPDH1 (inosine monophosphate dehydrogenase 1)
- DOCK4 (dedicator of cytokinesis 4)
- NTSR1 (neurotensin receptor 1)
- OXCT2 (3-oxoacid CoA-transferase 2)
- CCDC71 (coiled-coil domain containing 71)
- CES3 (carboxylesterase 3)
- ATP7B (ATPase copper transporting beta)
- DNMT3B (DNA methyltransferase 3 beta)
- KLHL21 (kelch like family member 21)
- FSTL3 (follistatin like 3)
- GPX2 (glutathione peroxidase 2)
- WNT16 (Wnt family member 16)
- IRS1 (insulin receptor substrate 1)
- ZDHHC24 (zDHHC palmitoyltransferase 24)
- TNRC6B (trinucleotide repeat containing adaptor 6B)
- VEGFB (vascular endothelial growth factor B)
- MARCKSL1 (MARCKS like 1)
- RHBDF2 (rhomboid 5 homolog 2)
- SCGB2A2 (secretoglobin family 2A member 2)
- POMZP3 (POM121 and ZP3 fusion)
- PIGH (phosphatidylinositol glycan anchor biosynthesis class H)
- LZTR1 (leucine zipper like post translational regulator 1)
- AMH (anti-Mullerian hormone)
- PNOC (prepronociceptin)
- SOX12 (SRY-box transcription factor 12)
- BBOF1 (basal body orientation factor 1)
- PLEKHA5 (pleckstrin homology domain containing A5)
- TRDMT1 (tRNA aspartic acid methyltransferase 1)
- GNL1 (G protein nucleolar 1)
- PGGT1B (protein geranylgeranyltransferase type I subunit beta)
- TSPAN2 (tetraspanin 2)
- PCOLCE2 (procollagen C-endopeptidase enhancer 2)
- WDR62 (WD repeat domain 62)
- URB2 (URB2 ribosome biogenesis homolog)
- C22orf46P (chromosome 22 open reading frame 46, pseudogene)
- SGCG (sarcoglycan gamma)
- NECTIN2 (nectin cell adhesion molecule 2)
- ITGA2 (integrin subunit alpha 2)
- PACC1 (proton activated chloride channel 1)
- RRS1 (regulator of ribosome synthesis 1)
- TPCN1 (two pore segment channel 1)
- PTDSS2 (phosphatidylserine synthase 2)
- CD79A (CD79a molecule)
- PADI1 (peptidyl arginine deiminase 1)
- APOL6 (apolipoprotein L6)
- DRC9 (dynein regulatory complex subunit 9)
- MTNAP1 (mitochondrial nucleoid associated protein 1)
- IPO4 (importin 4)
